naringenin
Homo sapiens, DSigDB

Evidence: expression signature from Connectivity Map microarrays

Down in HL60 cells (1):
CYP1B1

Down in MCF7 cells (2):
- EIF5A (eukaryotic translation initiation factor 5A)
- GINS4 (GINS complex subunit 4)

Up in MCF7 cells (1):
- EGR3 (early growth response 3)

Down in PC3 cells (1):
CYP1B1
